Organism: Homo sapiens
Source: Enrichr library LINCS L1000 Chem Pert
Set type: genes differentially expressed after treatment with a drug or compound
Resource: https://clue.io/

Up-regulated or higher (50):
ACTA2, ATXN1, BHLHE40, CAMK2N1, CAPN1, CFD, CLEC2B, COL15A1, CST7, CYP4B1, DAB2, DIP2C, EPCAM, F5, FAS, GOLGA8A, HCAR3, IFI27, IGF1, IL1R1, KCNMA1, KRT19, LPXN, MECOM, MPPED2,
MX1, MXRA5, NCALD, NIBAN1, PLAT, PLAU, PTGS2, RASSF2, RHOBTB1, S100P, SAT1, SCNN1A, SORL1, SPDEF, SPON1, SRPX, TACSTD2, TFPI2, TOB1, TRIM22, VAV3, VCAN, VTCN1, WIPI1, YPEL5

Down-regulated or lower (47):
- ADGRG2 (adhesion G protein-coupled receptor G2)
- BIRC5 (baculoviral IAP repeat containing 5)
- CA2 (carbonic anhydrase 2)
- CALCA (calcitonin related polypeptide alpha)
- CCNA2 (cyclin A2)
- CCND3 (cyclin D3)
- CCNE2 (cyclin E2)
- CD81 (CD81 molecule)
- CDC20 (cell division cycle 20)
- CDC25A (cell division cycle 25A)
- CDC42 (cell division cycle 42)
- CDC6 (cell division cycle 6)
- CEP55 (centrosomal protein 55)
- CRABP1 (cellular retinoic acid binding protein 1)
- CXCL9 (C-X-C motif chemokine ligand 9)
- GAL (galanin and GMAP prepropeptide)
- GPRC5A (G protein-coupled receptor class C group 5 member A)
- HLA-DPB1 (major histocompatibility complex, class II, DP beta 1)
- HLA-DQA1 (major histocompatibility complex, class II, DQ alpha 1)
- HLA-DQB1 (major histocompatibility complex, class II, DQ beta 1)
- HMGB2 (high mobility group box 2)
- ID3 (inhibitor of DNA binding 3)
- KIF20A (kinesin family member 20A)
- LMNB1 (lamin B1)
- NBN (nibrin)
- NEFL (neurofilament light chain)
- NEFM (neurofilament medium chain)
- NEK2 (NIMA related kinase 2)
- NPY (neuropeptide Y)
- PFKP (phosphofructokinase, platelet)
- PIMREG (PICALM interacting mitotic regulator)
- PLK1 (polo like kinase 1)
- RET (ret proto-oncogene)
- RGS4 (regulator of G protein signaling 4)
- SDC2 (syndecan 2)
- SPRED2 (sprouty related EVH1 domain containing 2)
- SRSF6 (serine and arginine rich splicing factor 6)
- STMN1 (stathmin 1)
- STMN2 (stathmin 2)
- TES (testin LIM domain protein)
- TNIK (TRAF2 and NCK interacting kinase)
- TRIP13 (thyroid hormone receptor interactor 13)
- TSPAN8 (tetraspanin 8)
- TSPYL5 (TSPY like 5)
- TUBB4B (tubulin beta 4B class IVb)
- UBE2S (ubiquitin conjugating enzyme E2 S)
- YKT6 (YKT6 vesicular SNARE protein)

Set: LJP005 SKBR3 24H-CP-724714-0.37
